CPC002 HCC515 6H-w-13 hydrochloride-10.0
Homo sapiens, Enrichr library LINCS L1000 Chem Pert

Set type: genes differentially expressed after treatment with a drug or compound
Resource: https://clue.io/

Up-regulated or higher (47):
- LBR (lamin B receptor)
- ELOC (elongin C)
- CLOCK (clock circadian regulator)
- CACYBP (calcyclin binding protein)
- NRF1 (nuclear respiratory factor 1)
- CBFA2T2 (CBFA2/RUNX1 partner transcriptional co-repressor 2)
- GNB1L (G protein subunit beta 1 like)
- DSG2 (desmoglein 2)
- CA12 (carbonic anhydrase 12)
- ARHGAP35 (Rho GTPase activating protein 35)
- CLTA (clathrin light chain A)
- FFAR2 (free fatty acid receptor 2)
- CEP97 (centrosomal protein 97)
- BMP3 (bone morphogenetic protein 3)
- CD40 (CD40 molecule)
- AKR1C1 (aldo-keto reductase family 1 member C1)
- EIF5A (eukaryotic translation initiation factor 5A)
- CYP2A7 (cytochrome P450 family 2 subfamily A member 7)
- DLK2 (delta like non-canonical Notch ligand 2)
- FRS2 (fibroblast growth factor receptor substrate 2)
- NAXD (NAD(P)HX dehydratase)
- GPRASP3 (G protein-coupled receptor associated sorting protein family member 3)
- ARHGEF6 (Rac/Cdc42 guanine nucleotide exchange factor 6)
- GPATCH8 (G-patch domain containing 8)
- CASKIN2 (CASK interacting protein 2)
- AK2 (adenylate kinase 2)
- ARHGAP28 (Rho GTPase activating protein 28)
- ARHGAP33 (Rho GTPase activating protein 33)
- NOTCH1 (notch receptor 1)
- ASMT (acetylserotonin O-methyltransferase)
- CHRDL1 (chordin like 1)
- CD24 (CD24 molecule)
- CLN5 (CLN5 lysosomal BMP synthase)
- LSM14A (LSM14A mRNA processing body assembly factor)
- CLEC7A (C-type lectin domain containing 7A)
- COQ8A (coenzyme Q8A)
- GNB5 (G protein subunit beta 5)
- HBB (hemoglobin subunit beta)
- OPA1 (OPA1 mitochondrial dynamin like GTPase)
- ARHGAP32 (Rho GTPase activating protein 32)
- GORASP2 (golgi reassembly stacking protein 2)
- NUDT7 (nudix hydrolase 7)
- ELK1 (ETS transcription factor ELK1)
- PDE4DIP (phosphodiesterase 4D interacting protein)
- PRSS23 (serine protease 23)
- PDIA5 (protein disulfide isomerase family A member 5)
- COX7A2 (cytochrome c oxidase subunit 7A2)

Down-regulated or lower (64):
ABCC8, ABCF2, ACAA2, AFF1, AHCYL2, ALDH18A1, ALDH3A2, AOX1, AP1M2, ARHGAP11A, ASPN, ATP5MG, ATP5MJ, BABAM2, BLNK, BLOC1S1, CD7, CDC42, CENPC, CLN8, CNOT3, CNOT8, COLGALT2, CXCL2, DNASE2,
DPF2, ERG, ETF1, FHL1, HESX1, HTR5A, IFI44L, IL16, ITGBL1, KATNA1, KAZALD1, KCND3, KHK, KNL1, KRT12, LIMK1, MOG, MYO1F, NOLC1, NR4A2, NRG1, OR7A5, P2RY13, PAN2, PCLAF,
PGAM1, PGGT1B, PPP1R12B, PPP2R2D, PPP2R5A, PTMA, PYY, RPS6KB1, RRN3, RTN3, TBC1D1, TOX4, WASHC3, XK
